Organism: Homo sapiens
Source: Enrichr library LINCS L1000 Chem Pert
Set type: genes differentially expressed after treatment with a drug or compound
Resource: https://clue.io/

Up-regulated or higher (46):
ADAMTS7, CCL25, SH3BP5, CALU, CARMIL1, INAVA, ATP2B2, ATP2B3, NPHP4, TLCD3A, CDC40, UTP14A, ATP5MJ, SMC1A, KIF5C, PTK2B, GULP1, HTR5A, ECEL1, ADAM11, CCR9, ASRGL1, IGFBP1, ASAP2, CYLD,
CFH, NOSIP, DTL, YJU2, CROCC, DYRK1B, CREB1, IFT22, DPM2, ADRA2A, DKK3, BMP10, CACYBP, ARIH1, WSB1, CDK10, C5, CD163, ADH5, SLC5A6, ALDOB

Down-regulated or lower (30):
- GINS2 (GINS complex subunit 2)
- MAPKAPK5 (MAPK activated protein kinase 5)
- RETREG2 (reticulophagy regulator family member 2)
- IRF5 (interferon regulatory factor 5)
- MTCL1 (microtubule crosslinking factor 1)
- HAB1
- DAXX (death domain associated protein)
- GABRA6 (gamma-aminobutyric acid type A receptor subunit alpha6)
- OXCT1 (3-oxoacid CoA-transferase 1)
- PFKL (phosphofructokinase, liver type)
- BAIAP3 (BAI1 associated protein 3)
- ACRV1 (acrosomal vesicle protein 1)
- IDH3A (isocitrate dehydrogenase (NAD(+)) 3 catalytic subunit alpha)
- GATA2 (GATA binding protein 2)
- HADHA (hydroxyacyl-CoA dehydrogenase trifunctional multienzyme complex subunit alpha)
- BABAM2 (BRISC and BRCA1 A complex member 2)
- EPB41L1 (erythrocyte membrane protein band 4.1 like 1)
- ALDH6A1 (aldehyde dehydrogenase 6 family member A1)
- P2RY14 (purinergic receptor P2Y14)
- ODAD2 (outer dynein arm docking complex subunit 2)
- SCRN1 (secernin 1)
- ATP6V0E1 (ATPase H+ transporting V0 subunit e1)
- CAPNS1 (calpain small subunit 1)
- ABR (ABR activator of RhoGEF and GTPase)
- P2RY2 (purinergic receptor P2Y2)
- FAT1 (FAT atypical cadherin 1)
- ATP6V0A1 (ATPase H+ transporting V0 subunit a1)
- KIF3B (kinesin family member 3B)
- RBCK1 (RANBP2-type and C3HC4-type zinc finger containing 1)
- GNL3L (G protein nucleolar 3 like)

Gene set: CPC018 HEPG2 6H-ski ii-10.0
